Organism: Homo sapiens
Source: Enrichr library HDSigDB Human 2021
Set type: gene signatures collected for Huntington's disease research
Resource: https://www.hdinhd.org/

Genes (868):
PROSER2, FANCG, ZMYND11, CACNA1C, MED13, GRN, GPR158, GPR22, DPF3, EBF1, CDKN1B, TTC9B, CSNK1G1, RPL5, FYN, KIDINS220, NXN, TRIP4, ASXL2, FAM184B, MAP3K5, GPD1L, EIF4E3, ELMO2, HNRNPR,
YBX1, FUT8, DSC2, MB21D2, RABGAP1L, CAPRIN2, ARHGEF10L, LRPAP1, PIK3R1, MEG8, ZNF583, LRRC4, JPH1, GPD2, ZNF274, RBM27, PPP4R3B, AKAP12, SDK1, NCKAP5L, TRHDE, GOLM1, CNOT6L, MINDY2, MAP3K1,
PCDH9, CNTLN, AKAP17A, RSAD1, TGFB3, CGN, INTS6, FUOM, ANP32CP, PABPN1, HCN1, FLNA, EIF2AK2, HECA, SLC22A4, REV3L, H3-5, GPR150, CRTC3, SLC2A6, ALG6, PCDHGB6, HIVEP2, CDC40, SYT1,
AFG3L1P, PCSK7, APH1A, RABGGTB, NR2F2, TRMT9B, SYP, GBP4, SLC8A3, LEMD3, SPCS3, MARCHF7, RLF, HYLS1, N4BP3, PKP2, PHF2, XRN2, HIVEP3, COPB1, SAP18, TULP4, NFYC, STXBP5, RBAK,
TULP3, SLC7A4, NFYB, TCEAL8, WDR1, SLC39A6, COL19A1, STK3, LYNX1, PCF11, ACADM, PHYKPL, GIT2, DELE1, NRIP1, SMAP1, TPCN2, NAV3, PPP4R2, TLX3, CAMSAP2, TCF4, ZNF512B, GNPTG, NECAB1,
AMER3, CD47, TMEM132C, CHCHD7, HSD11B1, ARMCX4, CASK, PFKP, CREBBP, KCNMB4, ZNF496, PCLO, ZNF354C, ME3, PAK5, ZC3HAV1, RNMT, SYT14, FXYD6P3, IDH3A, MARS2, SYNPR, LRCH2, KCNH1, ATP5F1A,
BARHL2, ENY2, MYT1, DHX32, RP9, SFRP4, VASH1, LY6E, ZNRF2, BAZ2B, TACC2, CWF19L2, SH2D3C, LMNB1, CACNG4, RBM3, NCOA6, MPND, POLR2A, SLITRK1, HDX, PPL, WDR44, ATXN10, SLC25A3,
ANP32D, SERPINB2, TARBP1, AGPS, KIAA1549, SMC3, PGM2L1, NRXN3, MIR670HG, SNX30, SBF2, IFIT1, UBR3, FEM1B, COMMD3-BMI1, NIPBL, FADS3, GALT, ARMC8, RYBP, LTBP2, ADAM10, SUPV3L1, FABP7, PGAP3,
LHFPL2, FEM1A, CPSF4L, PLOD2, RMND5B, MRLN, MPDZ, OASL2P, ICE1, SEZ6, TSHZ1, AACS, CLASP2, KDM5A, BPNT1, CCND1, ZFX, NFIB, MBLAC2, INTS6L, CALD1, ATF5, ZNF697, TTC9, ATRX,
CARMIL1, PTPN3, NAA16, IDH3G, FGF5, TENT4B, RNF217, PURB, PHACTR1, ST8SIA3, LYSMD3, LRP1B, DNMT3A, CHIC2, ETFA, CADM3, FREM1, DIDO1, DHRS7, EIF1AY, PATZ1, PABPC3, DNAJB5, TASOR, UST,
KIAA1549L, DDTL, JUND, DLAT, MEG3, CTSL, RPRD2, CDYL, KDM5B, ACVR1C, ZFYVE28, PARP14, PSIP1, DHX36, FMR1, EPHB1, METAP2, CBX8, SLIT3, RAB21, ERC2, PNN, CACNA1E, KCNK1, FAM76B,
TET1, PDE3A, PRR35, ANGEL1, SRSF12, RSAD2, TRIM33, PCNX1, TTC14, ULK2, FANCL, KCNJ3, AGPAT5, GRAMD4, SV2C, MIR9-2HG, ZC2HC1A, PPM1D, TMEM51, RYR2, IRGM, CDH8, AMFR, HNRNPDL, VEGFA,
HECW2, FBXO21, ERC1, RIC1, BRD3, GUCY2D, NOL4, MED13L, PARP4, SNCA, DMAP1, BTBD8, FSTL5, YTHDF3, RBM39, BAG2, CDH15, NFIX, GLIPR2, SLC7A5, FAM13A, LRRN1, PHF3, EXTL2, CDC42EP4,
CLK4, MAML1, RHBDF1, EPC2, SPON1, OSBPL11, IQGAP2, ZBTB10, IGSF10, SV2B, DECR1, MT-ND4L, HM13, ZNF251, AHDC1, CASP8AP2, SYT4, RAPGEF1, PPP4R1, CMTR2, KPTN, SLC17A7, STAG1, SLC35A3, SRSF5,
BDH1, KANK2, RNF2, ZBTB37, ZFP3, USP1, ANGPT1, BCL2L15, PTBP3, SLC6A8, TSNAX, TTC13, PLEKHA5, CETN3, CEMIP2, LPCAT1, ZIC5, EIF1AX, SYNCRIP, CD70, DAZAP1, MYSM1, FAM135A, RAD21, NAE1,
CDKN2C, MARCKS, SLC2A9, ZCCHC14, HRK, KCNJ6, MAPKBP1, MSL2, CSMD3, RSRC2, PRDM8, TRIM32, ZBTB6, ZIC3, EPC1, CLCN4, USP18, KCNB2, EIF2S3, INTS2, CERS4, RASA3, BBIP1, RDH13, CHL1,
DENND1A, CASD1, INPP4B, PIK3CD, TUNAR, RIOK1, MARK3, ELP4, IFIT1B, EPS8, BICD1, MCL1, FNIP1, ST6GALNAC4, TCEAL5, HMGN5, GPM6A, ELOA, LGR6, FOXJ3, AMPH, HOOK1, ZNF629, ERI2, PDHA1,
PBRM1, GNB5, EPHX4, HDAC1, TMTC2, CC2D1A, SPRN, SS18, CUX1, TBC1D16, TDG, CUL4A, KLHL42, ADAMTS18, CIDEA, ANP32A, CAPN5, GPRIN3, TMEM255A, SPAST, GAS1, UQCRC2, NTN4, TMEM181, ABHD16A,
EPB41L4B, ST18, TLE3, EXOC6, CDC42BPG, CADM2, CSMD2, TRPM7, DGKD, CLOCK, RELN, HNRNPA0, CALB2, MEIS1, SENP6, TMOD1, MTMR12, KLHDC10, NTRK3, FXYD6, DCLK2, ATP5F1B, CLMP, SEMA5A, LYPLA1,
HS3ST1, RSBN1L, BRPF3, PTPRJ, NASP, CLIC1, PPP3CC, MAML3, COMP, MACROH2A2, PHF20L1, CADPS2, NAA40, PRDM11, FAAH, UNC5C, LDOC1, METAP1D, ARMCX3, TIA1, TET3, VEZT, PCDHB13, SON, NLGN1,
GPR85, SLITRK2, CENPB, IWS1, CCNJL, HIP1, PEX19, B4GALT6, SPTBN1, DLG3, TUT7, UTY, KLHL24, CSNK1G3, TAOK3, EPHB2, KBTBD11, PAOX, NHLH2, PPP1R14C, BACH1, CBX4, SLC16A14, TOE1, COMMD2,
NYAP2, RNF122, RCAN3, CDON, PLPP7, PUM2, CBFA2T3, PARVA, UNC13C, ZNF521, LYNX1-SLURP2, LNX2, IKZF5, NEMP2, FOXN2, RTP4, ETV4, HMGCLL1, OGFR, ZNF608, APH1B, TIGD2, LIN7C, OTUD7A, GPC6,
LUC7L3, CREB3L1, ROBO1, CNTN6, SFXN1, EPHA3, RADIL, RELCH, CARS1, ZBTB20, ADAMTS6, PKIB, PYHIN1, CTDP1, ZNF292, SMAD1, GTF3C6, MPV17L, SMC5, AGO1, SEMA3A, LPP, SLC4A7, SLC75A1, KATNBL1,
HACE1, ZNF644, RAB11FIP2, ARHGEF15, FUT9, FBXO11, E2F3, RFX7, SYNDIG1L, NR2F1, CYFIP1, PDHB, TAPT1, CEMIP, IPCEF1, AFAP1, ANKRD50, AKAP17BP, CSF2RA, MEX3B, ANTXR2, BMP5, ZNF25, RCOR3, DDX46,
PAX6, FAM53C, SATB1, NFXL1, PXYLP1, H3-3A, CCT6A, ITGA4, SLC25A16, RTN1, RYR3, MTM1, KCTD8, EML6, UBE2E3, CRMP1, PCDHB6, EZH2, THOC2, CASP3, LRFN1, NSMAF, CTBP2, MAGEH1, GRIK2,
ELOVL2, PRRC1, CCL21, ARHGAP21, ISG15, PRPF40A, TNC, HMGN3, FAM110B, CREB5, TMEM201, ARID1B, TCERG1, PKD2, POFUT3, PROM1, OSGIN2, DAB1, HNRNPA3, COL5A3, PPM1H, CAMK2D, GDI1, PKIA, PDE1C,
CEP170, TNFRSF11B, ACTR10, MUC15, FUS, FAM117B, PROX1, NTF3, NFRKB, TPM1, CORO1A, RASA4, MAP3K2, NRXN1, RAB15, NRDE2, RASA4B, HIVEP1, ACADVL, LYN, INKA2, MCTP1, PHF12, VPS37B, SLC6A15,
SDC2, SAMD14, BRINP3, ANKRD44, ZNF821, HYDIN, AMER2, KCNK9, NFIA, NCALD, DAB2IP, SNX2, ANKRD39, TMEM164, PPP2R1B, CIRSR, HAUS4, WSB1, RSRP1, TMEM131L, PRKCI, ABLIM3, PARD6G, PCGF2, SLK,
UCK2, LDLRAD4, HK1, SERPINB8, ATP5MC3, ITGB3, ONECUT2, TIAM2, SMC6, SOBP, ATP6V0A1, BMI1, SNX24, GPD1, TARDBP, SPRY2, SLITRK4, DENND11, PLXNA2, CACNA1D, KREMEN1, BTG2, PPFIA2, ZFAND5, ABL2,
GBP7, GTF2IRD2B, BCL2L13, PTBP2, REM2, PELI2, EFR3A, EPM2A, TRAK2, EGLN1, CTSV, ZNF436, TET2, IL1R1, JUN, MAF1, HMGB1, SOX4, STAT5B, SLC25A5, UNC45A, USP46, PABPC1, TNIK, DDT,
CDC25A, LANCL2, UTRN, ATF7IP, DCAF7, CELF4, LRRTM2, SRSF2, NCAM1, MCU, EPHA7, TMEM65, LCA5, CACNA1B, CNTN1, SH2B2, TMEM169, PCDHB14, CDH7, MINAR1, CHD7, BBX, CADM1, JAKMIP3, MNDA,
MBTD1, DENND4C, STARD4, PRXL2B, NCK2, GTF2IRD2, EIF2S3B, CGGBP1, ANKRD29, XRN1, ARID4A, SCRN1, SLC7A8, ATP5PO, FRRS1L, SCN2A, MYO1C, SMIM30, NAV2, CNKSR3, PDHA2, CORO1C, KIRREL2, SSTR3, USP41P,
CBLB, ASXL1, SCAPER, OSBPL3, CA10, ATP2B1, UNCX, CACNA1I, KDM6A, CCSER1, PCDHB8, SFI1, ARFGEF3, TAP2, TRPV2, NFKB1, MORC2, NCOA2, PANK3, ARGLU1, TCEAL3, STAT1, KLF13, SETBP1, PPARGC1B,
PPP6R3, HOMER2, IRF7, RIMS2, SLC9A9, TSHZ3, MBTPS2, XKR4, PARP12, EHD3, CAPN1, RNF39, DNTTIP2, TRPC1, TOP2B, B3GAT2, TMEM63C, VAT1L, WDR43, RB1, MTMR1, ASIC2, AARS1, PRKCE, SLC44A5,
BCL10, BAHCC1, NALCN, ZFPM2, DPYSL4, CCDC71L, TESC, MAB21L1, PPP1R12A, SLC35F3, LHFPL6, KMT5B, NIPSNAP2, ZNF704, FLRT3, EEA1, ZFP90, EPS8L1

Gene set: Genes Up-Regulated In Cerebellum Of 12 Week Old Atxn1[154Q/2Q] Vs WT GSE122099
Study: GSE122099
